Organism: Homo sapiens
Source: Enrichr library LINCS L1000 Chem Pert
Set type: genes differentially expressed after treatment with a drug or compound
Resource: https://clue.io/

Up-regulated or higher (123):
AAK1, ACAT2, AGPAT1, ALAS1, ALDOB, ALG8, ANKRA2, AOX1, APBA1, APOE, APOF, ARHGAP28, ARHGEF18, ATN1, ATRX, ATXN2L, BAX, BCL6, BIRC2, C10orf95, C11orf71, C1QA, C1QB, C2orf72, C5,
C6orf62, CA12, CA4, CAPN9, CCDC144A, CCNA1, CCNA2, CCND2, CD8B, CFH, CHMP6, CIB2, CLASP2, CMPK1, COCH, COL18A1, CPNE3, CREBL2, CREG1, CRH, CRISP1, CRYGA, CRYGC, CTSS, CXCL5,
CYP2E1, DAPK1, DDX52, DHRS12, DHRS7, DLGAP1, DNAH3, DNTTIP2, DSG2, DST, DUSP7, EI24, EIF2D, EIF4B, ELP4, EPS8L1, FBXO21, FBXO24, FOSL2, FRS2, FUT1, GHR, GJB3, GNAI3, GOLGA1,
GTF2H3, HAB1, HDAC6, HMBS, HSPH1, HTR5A, HUNK, HUS1, IMP4, ITGA10, KARS1, KATNA1, KAZN, KCNQ2, KIF3B, KLHL20, KRIT1, LAMA3, LDLRAP1, LETM1, LIMCH1, LIN7A, MELK, MMP1, NFIB,
NPAS1, NR0B1, NR0B2, NRXN2, OGDH, PLPBP, PLS1, PPFIBP1, PRAMEF11, PRCP, PROM1, PTPRC, RAB3GAP2, RASA1, REEP4, RIPOR1, TAF9B, TEDC2, TMEM156, WASHC3, WWC2, ZNF862, ZXDB

Down-regulated or lower (92):
- AASDHPPT (aminoadipate-semialdehyde dehydrogenase-phosphopantetheinyl transferase)
- ACTR5 (actin related protein 5)
- ADAMTS8 (ADAM metallopeptidase with thrombospondin type 1 motif 8)
- ADD3 (adducin 3)
- ALX3 (ALX homeobox 3)
- APEH (acylaminoacyl-peptide hydrolase)
- APOC4 (apolipoprotein C4)
- ARHGAP25 (Rho GTPase activating protein 25)
- ARHGEF7 (Rho guanine nucleotide exchange factor 7)
- ARID4B (AT-rich interaction domain 4B)
- ARID5B (AT-rich interaction domain 5B)
- ASGR1 (asialoglycoprotein receptor 1)
- B3GALT1 (beta-1,3-galactosyltransferase 1)
- BAHCC1 (BAH domain and coiled-coil containing 1)
- BBS7 (Bardet-Biedl syndrome 7)
- BLK (BLK proto-oncogene, Src family tyrosine kinase)
- BRCA2 (BRCA2 DNA repair associated)
- BTF3P11 (basic transcription factor 3 pseudogene 11)
- CACNA1I (calcium voltage-gated channel subunit alpha1 I)
- CALY (calcyon neuron specific vesicular protein)
- CAND1 (cullin associated and neddylation dissociated 1)
- CAND2 (cullin associated and neddylation dissociated 2 (putative))
- CASP3 (caspase 3)
- CD58 (CD58 molecule)
- CDK5RAP3 (CDK5 regulatory subunit associated protein 3)
- CGGBP1 (CGG triplet repeat binding protein 1)
- CHD3 (chromodomain helicase DNA binding protein 3)
- CISD1 (CDGSH iron sulfur domain 1)
- COA1 (cytochrome c oxidase assembly factor 1)
- COMT (catechol-O-methyltransferase)
- COPE (coat protein complex I subunit epsilon)
- CRYZ (crystallin zeta)
- CSPG5 (chondroitin sulfate proteoglycan 5)
- CTRL (chymotrypsin like)
- CTTN (cortactin)
- DAXX (death domain associated protein)
- DIPK2B (divergent protein kinase domain 2B)
- DMAC2L (distal membrane arm assembly component 2 like)
- DPYSL4 (dihydropyrimidinase like 4)
- DSP (desmoplakin)
- EHD2 (EH domain containing 2)
- ELAC1 (elaC ribonuclease Z 1)
- ELK4 (ETS transcription factor ELK4)
- EPS15 (epidermal growth factor receptor pathway substrate 15)
- ERAP1 (endoplasmic reticulum aminopeptidase 1)
- FGA (fibrinogen alpha chain)
- FHL2 (four and a half LIM domains 2)
- FN1 (fibronectin 1)
- FOXG1 (forkhead box G1)
- FPGT (fucose-1-phosphate guanylyltransferase)
- FTSJ1 (FtsJ RNA 2'-O-methyltransferase 1)
- GABRR2 (gamma-aminobutyric acid type A receptor subunit rho2)
- GM2A (ganglioside GM2 activator)
- GPR137 (G protein-coupled receptor 137)
- H3C11 (H3 clustered histone 11)
- H3C8 (H3 clustered histone 8)
- HLA-DRA (major histocompatibility complex, class II, DR alpha)
- HMG20B (high mobility group 20B)
- IFNA2 (interferon alpha 2)
- IFT81 (intraflagellar transport 81)
- JMJD6 (jumonji domain containing 6, arginine demethylase and lysine hydroxylase)
- KCND3 (potassium voltage-gated channel subfamily D member 3)
- KPNA3 (karyopherin subunit alpha 3)
- METRN (meteorin, glial cell differentiation regulator)
- METTL4 (methyltransferase 4, N6-adenosine)
- MYO1F (myosin IF)
- NFX1 (nuclear transcription factor, X-box binding 1)
- NOC2L (NOC2 like nucleolar associated transcriptional repressor)
- NTRK2 (neurotrophic receptor tyrosine kinase 2)
- NUSAP1 (nucleolar and spindle associated protein 1)
- OR7C1 (olfactory receptor family 7 subfamily C member 1)
- P3H2 (prolyl 3-hydroxylase 2)
- PDE4DIP (phosphodiesterase 4D interacting protein)
- PRR15L (proline rich 15 like)
- PTGDR2 (prostaglandin D2 receptor 2)
- PUM2 (pumilio RNA binding family member 2)
- RFX5 (regulatory factor X5)
- RPAP1 (RNA polymerase II associated protein 1)
- SGF29 (SAGA complex associated factor 29)
- SH3BP5 (SH3 domain binding protein 5)
- SMNDC1 (survival motor neuron domain containing 1)
- SPAG1 (sperm associated antigen 1)
- STAT5B (signal transducer and activator of transcription 5B)
- TGFB1 (transforming growth factor beta 1)
- TMCO1 (transmembrane and coiled-coil domains 1)
- TMEM258 (transmembrane protein 258)
- TMEM267 (transmembrane protein 267)
- TOP2A (DNA topoisomerase II alpha)
- TUBB6 (tubulin beta 6 class V)
- UBE2L6 (ubiquitin conjugating enzyme E2 L6)
- USP14 (ubiquitin specific peptidase 14)
- VCL (vinculin)

Gene set: CPC006 HEPG2 6H-vorinostat-11.1
